Etoposide-100 mg/kg in Corn Oil-Rat-Spleen-3d
Rattus norvegicus, Enrichr library DrugMatrix

Set type: genes differentially expressed in rat or human cells and tissues after a compound
Resource: https://ntp.niehs.nih.gov/drugmatrix/

Up-regulated or higher (266):
Abcc1, Abhd8, Abtb2, Acta2, Acyp1, Adamtsl2, Adamtsl4, Adgre5, Adora3, Adra1b, Akap17a, Akap4, Alpk3, Amy2-ps2, Anapc2, Ap2m1, Apoe, Arhgap8, Arhgdib, Arrb2, Asic3, Atp1a3, Atp5f1a, B3gnt7, Baat,
Banf1, Bcdin3d, Btf3, Btg2, C9h2orf69, Capn15, Capn9, Cblb, Ccng1, Ccnt2, Cd74, Cdv3l1, Cela1, Chd4, Cic, Clcn1, Clic2, Clic5, Clps, Clta, Clu, Cndp1, Cnn2, Col4a1, Cotl1,
Cpa1, Cpb1, Ctrl, Cxcl10, Cyb561a3, Cyp1a1, Cyp1b1, Ddx24, Ddx6, Dusp2, Dyrk2, Ebf1, Ece1, Eef1b2, Eef1g, Ehd2, Eif3g, Eif3h, ELA2, Ets1, Ewsr1, Faap24, Fabp4, Fam120a, Fbl,
Fbln5, Fcmr, Fermt3, Fgl2, Fmnl1, Fos, Foxn3, Fth1, Gatad2b, Ghdc, Glod5, Glul, Gmfg, Gnb1, Gp2, Gpha2, Gpn1, Gsta2, Hdac7, Hfe, Hmga2, Hpn, Hrg, Hrk, Ibsp,
Ifngr1, Igfbp3, Il2rg, Inhbe, Inpp5b, Irf2bpl, Isyna1, Jak3, Jun, Katnbl1, Kcna2, Klf6, Kmt2b, Lage3, Laptm5, Lck, Lcp1, Leng9, Limd2, LOC120101643, Lrg1, Lrp1, Lsm14a, Lsp1, Ltbp4,
Mag, Man1c1, Map2k5, Mau2, Mbd3, Med1, Mfge8, Mgat3, Mgp, Mllt6, Mmp2, Mrfap1, Mrps5, Msl2, Mtus1, Mxd4, Myo9a, Myo9b, Ndufb8, Nisch, Nlgn2, Nop53, Notch1, Npc2, Nptxr,
Npy, Nrbp1, Nrep, Oxa1l, Pabir1, Papss1, Park7, Pcmtd2, Pcsk7, Pecr, Per1, Pgap6, Phlda3, Pik3cd, Pip5k1c, Pitpnm1, Pkd2, Pklr, Pla2g1b, Plaat3, Pnpla2, Polr2i, Popdc2, Ppm1f, Ppp1ca,
Ppp2cb, Ppp3r1, Ppp4r3a, Prex1, Prpsap2, Psme2, Ptcd3, Ptp4a3, Ptpn18, Ptpn7, Pts, Rai14, Rapgef5, Rarres2, Rasa3, Rbbp7, Rere, Rilpl2, Rnaset2, Rpl12, Rpl21, Rpl29, Rpl32, Rpl35a, Rpl6,
Rps11, Rps15, Rps20, Rps3a, Rps5, Rps6, Rps7-ps20, Rrp7a, RT1-DMb, S100b, Sars1, Septin1, Septin4, Serping1, Sert1, Sh2b1, Shank3, Shisa5, Shmt2, Slc7a12, Slk, Smad5, Smap2, Snx5, Son,
Sparc, Spon2, Sptbn1, Srrm2, Sumo3, Suox, Sycn, Sypl1, Tacr1, Tagln, Tcf4, Tcf7, Tgoln2, Timp2, Tln1, Tln2, Tnf, Tnfrsf11b, Tnip1, Tns1, Trim28, Trnt1, Tsc22d1, Txnip, Uhrf2,
Uqcrh, Usp2, Vamp4, Vegfa, Vipr1, Vmp1, Vps51, Wbp1l, Wdr1, Wipf1, Ybx1, Zeb1, Zfp219, Zfp36, Zfp36l1, Zfp36l2

Down-regulated or lower (334):
Mcm4, RT1-Da, Mki67, Ap1s2, Usp5, Cdc45, Ldha, Kansl2, Nedd4l, Cd36, Yipf5, Rps17, Rps19, Atp5mc3, Ppa1, Ybx3, Usp7, Cdr2, Tyrobp, Eif2s2, Prf1, Slc7a7, Fcgr1a, Pnp, Zmat2,
Pck2, Tmem14c, Ucp2, Rb1, Slc16a1, C1qc, Ypel4, Tuba1b, Cxcl12, Bola3, Atp5po, Lypla2, Arf5, Rrm1, LOC100912041, Fcna, Lgals3bp, Rfc3, Slc40a1, Psma6, Marchf6, RGD1561181, Cstb, Gypc, Wbp2,
Hmgb2, Tmem256, Ppp1cc, Ppp1r9b, Nudt21, Ankmy2, Anxa1, Sec11a, Stmn1, Creld2, Fcgrt, Gda, Prkag1, H1f0, Samd9, Phospho1, Fam111a, Phb2, Rpsa, Bcl2l13, Txn1, Psme1, Trir, Selenow, Rnf19a,
Unc50, Taldo1, Cnp, Ube2b, Nup210, Gins1, Hspe1, Psmd5, Cenpt, Nup35, Spcs3, Mrpl17, Trak2, Top1, S100a4, Cdc25b, Kcnn4, Prps1, Cd48, Tmem223, Pgam1, Haus4, Ypel3, RGD1563521, Calm2,
Skap2, Calm3, Psmc5, Alas2, Cyb5a, Cd53, Nipsnap3a, Alox15, Tspan8, Slpi, Dut, Emb, Npm1, Abtb1, Tprg1l, Mpst, Akr1b1, Tmem97, Ifit1, Hmbs, Cycs, Zfyve21, Abcb10, Eef1e1, Creg1,
Psmc2, Gusb, LOC120102456, Bpgm, C18h18orf32, Pilrb2l2, Ckap5, Fam117a, Atp1b3, Kel, Dek, Psmd6, Gata1, Mpp1, Fads1, Gripap1, Tspan3, RGD1564906, Ints14, Bzw1, Asns, Cdca8, Sdcbp, Rsad2, Hdac1,
Rpl39, Nek7, Slc3a2, Mmp14, Isca1, Dusp7, Sub1, Kat2b, Pcna, Tfrc, Tpd52l2, Canx, Lig1, Tyms, Gclm, Spic, Snx3, Khk, Urod, Nxt1, Hk1, Nap1l4, Rheb, Hck, Parl,
Smox, Polr2g, Cept1, Vps29, Ndufb11, Itpa, Kgd4, Eif5, Uqcrc2, Pole4, Psma1, Psmb7, Actl6a, Gadd45a, Furin, Mrpl28, Rack1, Cnot8, Fech, Mdc1, Fn3k, Racgap1, Cops9, C1qb, Pdcd6ip,
Dlgap5, Rec114, Plrg1, Ctss, Eln, Urah, Dohh, Tbca, Hemgn, Eif2s3, Dctpp1, Rgs19, Rpl10, Selenof, Apeh, Supt16h, Prdx2, Stmp1, Ppp1cb, Dhrs11, Rnh1, Alad, Vdac2, Mrpl53, Ptpro,
Gtf2b, Ssr2, Atp5mc2, Mdh2, Ctbp1, Pnrc2, Timm23, Tram1, Cdkn2c, Dynll1, Cnppd1, Aif1, Ggh, Srd5a3, Ciapin1, Kansl1l, Psma5, C1qbp, Minpp1, Babam2, Mob2, Nfe2, Lbr, Bnip3l, Pttg1ip,
Sod1, Atosb, Rexo2, Fen1, Psmc1, Stradb, Flna, Uso1, Eif2s1, Wdr45, Cks2, Macroh2a1, Bcas2, Tmem50a, Selenop, Dnajc9, Ube2l6, Cdc42, Rnf10, Psmb10, Gstp1, Rraga, Atad2, Cd63, Cpeb4,
Anp32e, Ube2r2, Gpcpd1, Tubb5, Cmpk2, Nfe2l2, Snrnp27, Pop7, Rps10, Tgfbr1, Fam174a, Ca2, Pnrc1, S100a9, Maf1, Serp1, Ndufa5, Irf7, Usp18, Prdx4, Coq3, Hprt1, Nedd8, Srgn, Tpt1,
Prc1, Ndufs7, Kmt5a, Tmcc2, Pdia4, Atp5pb, Xpo7, Ccna2, Gdi2, Tubb4b, Ifrd2, Mkrn1, C1qa, Rhog, Fbxo7, Prdx1, Fam98a, Rnf114, Mrps7, Idh3g, Mybl2, Zfand6, Rpl10a, Hipk1, Ctla2a,
Prph, Incenp, Hbs1l, Kifc1, Ldhal1, Cdk1, Clns1a, Tcp1, Memo1
